Organism: Mus musculus (genes given as human orthologs)
Source: Harmonizome dataset RummaGEO Gene Perturbation Signatures
Set type: gene perturbation
Association: gene-gene perturbation associations by differential expression of genes across RNA-seq samples from NCBI GEO
Measurement: gene expression by RNA-seq

Increased expression (1485):
TLNRD1, KIF18B, RGS19, ISG15, HSPBAP1, LUC7L3, LMNB1, PTPN7, ANKRD22, CCDC157, HEMGN, USP1, CDK5RAP2, SPARC, TRIM7, PTGIR, SYNE2, ANPEP, ANGEL2, ECT2, TTC4, PFKFB1, RAG1, GNPDA1, CHDH,
CPEB3, LPCAT1, COL11A2, FHIP1B, KEL, ANLN, SATB2, OSTF1, TMEM86B, BPGM, CDC25A, SLC1A5, ADPGK, CDR2, FBXO7, ZRANB3, MXRA8, SERINC3, FBXO30, NECTIN3, LAMTOR2, MPO, RACGAP1, TRMO, NAPRT,
LDB3, SAMD14, ACTN1, PPDPF, PMS1, SLC13A5, TMX1, UHRF2, CCN5, VASP, DCLK2, SSBP3, ITPRIP, FAM3B, KERA, RCSD1, FES, THBS4, SERTAD3, CA1, VSTM5, SNX32, CILP, CCNB2, DNAJB13,
UAP1L1, NBL1, SIX1, MSRA, ATG16L2, ORC6, CRISPLD1, CYB561A3, TIMP2, GPR108, ALMS1, CKAP5, CDC42EP3, CENPC, CHAD, KCNAB2, GPSM2, OTUD5, CPOX, RNF144A, FAHD1, SLC22A17, TRPV4, IFRD2, OLFML2B,
SGO2, CKS2, PIGB, ANGEL1, COL10A1, ESPL1, ABCG4, ATP2A3, ZNF207, FMOD, COL1A1, MYBL2, ISG20, SRSF1, MFSD6, FLT3LG, TK1, BMP3, SLC38A9, RINL, C1RL, SKA1, MEIG1, EHBP1L1, DNM1,
LUM, CDCA8, NCAPD3, AGO2, TNXB, SLC25A51, TIPIN, SEMA4A, IQGAP2, IZUMO4, WIPI2, CD81, ALAS2, TMC6, ANKDD1B, ABAT, SENP7, PPWD1, FANCA, ART4, MTHFD1, ECM2, TNK2, LCORL, H2AZ1,
KLHL33, TONSL, MDM4, PCSK6, ATP2B4, DDX5, CDKL1, ANKRD35, MEGF9, FAR1, PDGFRL, PLSCR4, CA2, CHAC2, PRDX2, FBXO5, CDK2AP2, MARCHF8, CAPN1, ASAP1, MPP2, PCNA, ITGB4, LYL1, MIIP,
PIAS3, UBA7, GFAP, CEP15, RALGAPA2, ITGB2, SNED1, SP100, DEPDC1B, PPP1R3A, GNAI2, PRKG2, SLC38A6, WSCD2, CDK10, RRM2, PNPO, FPR1, ACE, PCMTD2, SLC4A5, CD300LB, COL5A2, LMO2, ACOX3,
BCL2L1, ADCY7, RPA3, TRAK2, DDO, CTCF, MAP3K12, TYK2, SMC3, SLC32A1, FHDC1, IP6K1, C1orf162, HERC1, ACTB, SLC25A40, USHBP1, AMER2, SORL1, NCF1, LSP1, CLEC3B, DLGAP5, ZGRF1, PNISR,
ARHGAP45, KIF20A, ACAP1, BGLAP, CD52, PNP, CCND3, IL16, CDKN3, CDC6, CYBB, KMT5C, MXRA7, MTHFSD, MTURN, MATCAP2, IFNLR1, ANP32E, CCL21, CD80, RAD21, COPG2, FMO1, SLC16A6, RECQL5,
CREG1, ADD1, PIF1, RAB3D, THY1, ZNF276, IRF9, SMAP1, CD9, AHI1, APEX2, VAMP5, MARCHF2, CYBC1, TSPAN33, REEP4, CD47, GPNMB, HCLS1, EXO1, RSRP1, AP5B1, DDX17, STRADB, ZFPM1,
PWWP3A, LYST, SLC31A2, RPA1, PLBD1, PCK2, BLVRB, KMT5A, EVI5, CAPN5, ADK, DHTKD1, CALM3, METTL4, RANBP10, C22orf15, HMCN1, DBNL, CREBZF, HBZ, COL16A1, ETHE1, TPX2, OSBPL8, NDC80,
PIGG, REPS2, NCAPH, CDC25C, ASPM, CELF5, GSDMD, MIMS2, DTNB, PTGIS, TUBA1B, CILP2, NANP, GINS2, CALHM2, CDC42SE1, COL6A2, ERCC6L, OTUB2, SLC14A1, TRIM58, POSTN, ITGAM, GATA1, ECRG4,
CCDC3, SVIP, HASPIN, ABCA9, SIX5, DACT3, PTH1R, TUT7, CBY1, PRKDC, TLCD1, HACD4, DGKZ, FYCO1, FXYD1, SRI, LRRK2, MYCT1, NINL, PRKAG1, ZC3HAV1, CDC23, KCNA6, SIKE1, PGLYRP1,
CFAP418, ARHGEF1, APLF, DIAPH3, RAB3IL1, ESCO2, SH2D3C, SLC4A1, ZNF710, TFDP2, METAP2, C2CD5, PARPBP, RAD54L, CHCHD5, TUBB, TSPO2, KIF15, FGD3, GRINA, AGAP2, NBEAL2, RNASE2, CXCL17, CSK,
RABGAP1L, ERLIN1, DDIAS, NHERF2, SCG3, ENPP1, MLEC, KLHL25, SLC16A4, UBE2C, CAMKV, CAP1, SLC16A10, CCNDBP1, KIF21B, WDHD1, STK10, MEOX2, SELENON, SLC22A23, MMP12, PCK1, COL14A1, CTSE, TACC3,
TKT, ISCA1, G2E3, METTL27, TBX2, ANKLE1, MNS1, SERPINF2, LTBP4, SLBP, COLGALT2, CYP2F1, GCNT1, FN3KRP, PDE7A, VIM, BAZ2B, SGMS2, MAPK14, TRMT1L, RBM38, CEP128, POGLUT3, ARHGAP9, KIF23,
CCNB1, NT5DC2, MTBP, PSD4, MMP8, ZFYVE27, SNRNP48, NEMP1, FGFR1OP2, GNB2, MPPE1, TFDP1, FZR1, DNAAF2, TOP2A, PAQR9, C1orf159, SMARCD2, RAD9A, RSPO2, NHERF1, GSDME, CKAP4, CD248, MS4A2,
TMX4, OS9, PKD2, FBXO9, EPOR, POLQ, SGK3, RAC2, MKI67, GLRX5, GRK6, YWHAH, HYCC1, SIVA1, SSC5D, MCM7, ARHGAP19, SCAI, CLCN3, SNX14, EZH1, FCSK, SNAPC5, TPPP3, DMTN,
E2F2, IGSF10, TM7SF3, C2orf68, CLEC3A, C16orf46, SPARCL1, SLC25A39, LRRCC1, PILRA, PRIMPOL, NFAM1, ZYX, UBTF, CCP110, PABIR2, SLC25A38, ATP5IF1, STMN1, HMGB2, PAXIP1, IFT140, MAPK3, TMC8, PKD1,
PKN3, FOXM1, VRK1, PARVG, DAZAP1, REC114, OR6K3, TMEM74, COL24A1, PHLPP2, TEX15, ABCA7, CA12, DHRS11, INPP5B, ITIH6, C5AR1, VWA5B1, ASPRV1, MIEN1, NRN1, PSRC1, DCAF4, KIF4A, C1QTNF5,
GTSE1, OGFRL1, SPDL1, GSE1, KIF20B, FNDC1, CIP2A, MACIR, ORMDL1, COL11A1, NUMA1, TAF15, VOPP1, ABHD14B, DDX11, TRIM10, CLEC11A, PTPRZ1, UNC13B, EVI2B, MCM4, CEP41, SNX15, GPRASP1, HNRNPM,
FCHO1, TCFL5, ANXA3, GAPVD1, CKAP2, GYPC, TLX1, SLC6A4, SLC38A3, MCM5, RBKS, SAMD11, DYRK3, HRAS, ZNF329, POLE, TOMM22, RNF145, PRXL2A, BGN, AZIN1, LRCH4, RUSF1, SNX22, AFMID,
SLC43A3, INTS6L, HNRNPH1, KIF18A, SPC25, H2AX, FRG1, POLI, ADCY6, CENPE, SMARCA2, ARHGEF6, CARHSP1, CDC7, COL1A2, CCN4, BEX3, PEX6, ADISSP, DAPP1, STIL, CCDC77, NOPCHAP1, EPS15L1, NT5C3A,
FN3K, ISLR, TMEM50B, CBX6, CIRSR, UHRF1, PNKP, AQP1, TRAPPC14, DYNLRB1, CMC4, FPR2, COL8A1, SLC12A6, CERCAM, ITSN1, ROCK1, IFT20, TAGLN, IFT80, EBF4, MTFR1, HMGN2, DNMT1, AP5Z1,
SEC14L2, TYROBP, SEC16B, UBLCP1, PIDD1, TNN, KPNA2, LRRC1, SAMD9L, GID8, HMMR, ASPN, INSC, SPECC1, HAUS5, RASGRP4, SDC2, TRAM1, ATP6AP1, TARDBP, H3-3A, RALY, PIP4K2A, PDLIM2, NHSL2,
STAP1, AAAS, FAM117A, HDAC1, SELPLG, HEBP1, AURKA, SPTA1, ALOX5AP, CHEK2, PTPRO, DNPH1, CPNE2, CEP295, ASB15, CEP57L1, S100A8, MYEF2, GMIP, MMP2, COPZ1, CAVIN2, PALM, ERMAP, XPO7,
HK1, LIMS1, KDM1B, DGUOK, CXCR4, KCTD14, PGD, RCOR1, FMO5, CD37, PROSER3, SUPT20H, DCN, SMIM1, FKBP7, MAVS, RBM6, BUB3, ITGA10, ASPNAT, CORO1A, PLCB2, POLD1, IL17RA, CEP164,
ADAM19, INCENP, LIMD2, SMCO1, E2F8, ARID4A, TSPYL4, TGDS, NTNG2, NADK2, NQO2, ENDOD1, CSPG4, ARMC1, NOCT, MXD1, ANGPTL7, MYLK3, HK3, ABCA13, SLC6A9, ADAM33, MIS18BP1, PLIN3, PBK,
PHLDB1, MXD3, SPICE1, PABPC1, HCK, MCM2, TNFRSF14, MAN1B1, PLGRKT, RFC1, RNASE6, DGLUCY, GALNT10, LCP1, MFAP5, GJC3, BSG, PREX1, MYL6, ADAMTS10, FOXO3, UROS, ATAD2, ARHGEF39, CD55,
GIN1, HMGB3, EBP, SLC40A1, HAPLN1, GPR176, CBL, AKNA, NME3, ANXA1, DGKA, GCLM, NUF2, ZRANB2, DMXL2, MPST, CLSPN, TMEM208, LIN28A, SIPA1, ZSWIM3, IFFO1, RHAG, PPP1R35, SPPL2B,
ANKRD54, LCN2, TRIM59, C18orf54, MEMO1, CEP78, UPF1, RETREG2, LBH, NDE1, DOK3, COL5A1, MOB1A, RFX2, TTC14, TSPAN13, NIBAN3, FAM241A, RASGRP2, CENPA, OSBPL3, CCDC18, NEK2, PNPLA6, ERO1A,
RECK, HMBS, FEN1, SLC8B1, CDK1, PRP4K, GLRX, HIRIP3, OSBPL2, ALOX5, PPP1R9B, IGSF6, PTGR2, PLEKHA6, UTRN, TRAF7, CCDC8, ST3GAL4, RAD23A, EPB41, LBR, TNFSF13B, KBTBD7, SLC25A36, PDZK1IP1,
MDC1, KLF3, LTA4H, SLC25A45, EXD2, MAD2L1, SNX7, AURKB, CNTROB, RPS6KA1, CENPL, RNASEH2C, TNRC6B, CACNA1G, DNAH8, C1QTNF12, CCDC163, ARHGAP4, HECTD4, ABCB10, AP1M1, COMP, PAQR7, AMOTL2, MYB,
FAM193B, CYS1, SOWAHA, ANKRD46, CHTF8, GJB6, DENND2C, TRIM47, MARF1, ZNF786, SELL, CCNE2, DZIP3, CPT1C, STK38, BSN, ATAD5, LRWD1, CDCA3, SLC66A1, CD44, PRDM10, CCDC125, DHRS7, MICAL1,
ALAD, NIPAL3, DENND1C, BRCA1, CBX5, NMRAL1, DFFB, ZDHHC24, TAF4, C5orf63, LIG1, TAF6, ACTA2, YIPF4, RHCE, CLK3, MELTF, EMP3, NOX4, SLC25A37, SMC2, ARAP3, CENPQ, DENND4A, MGST2,
HACE1, CEP95, CPNE3, LTF, SOX13, ELANE, UBAC1, ACOT12, CABIN1, NIPA1, PRRX1, TNPO2, CDCA7, EMILIN3, RFC2, MYLK4, UROD, FAM53B, AOX1, HSPA4L, KCNJ12, G6PD, PIP4K2C, CCNT2, CIT,
TMCO6, STX11, BRD9, S100A4, CENPX, YPEL3, TSPAN2, COL12A1, FAM234B, UBE2L6, CEP89, RP2, ASF1B, AQP9, USP7, BUB1B, GLIPR2, ZWILCH, WDR1, RNF167, UNC13D, RAB43, CDC25B, KIF22, CLEC12A,
SLFN14, CYB5A, D2HGDH, PBX2, STX16, CPED1, ARHGDIB, LPIN2, SMOX, HELLS, PSIP1, DIP2A, COX6B2, NFYA, ICAM5, TM6SF1, MYO5C, BSDC1, EDIL3, CALM2, TYMS, DALRD3, NIBAN1, CENPI, VSIR,
TSPAN32, CRIP2, PRG3, ANK1, GTF2E2, NREP, EXOC4, SH3D19, CEP57, COL27A1, DCK, TROAP, ELK3, TATDN3, ARID3B, MTHFD2, SEPTIN8, S100A11, SCRG1, TNFRSF11B, KCTD21, BNIP3L, WWP2, CAV1, TERF1,
SERPINH1, SLC38A5, GLIPR1, PLEKHH3, SLC66A3, PLPPR3, KIF2C, MRM1, CCDC80, ATXN2L, XK, STOM, TNC, CHI3L1, FBXO32, CLDN11, ARHGEF25, MFSD2B, WFDC3, DPYSL2, NFE2, UCKL1, CASP2, PRR11, RANGAP1,
IL36G, MCM3, RAD51C, FUBP1, ANGPTL1, KNL1, LST1, CNPPD1, PIK3R6, GSN, VAMP8, TBX6, ASNS, GRIA3, HAUS1, TIA1, PTMA, CLK1, CCDC92B, ANXA2, USP15, NUMB, IL1B, LMTK1, TMOD2,
TENT5C, TIFAB, ARHGAP11A, BANP, RSAD2, SLC25A42, SYNJ1, TOM1L1, TPCN1, NARF, MAMDC2, HTRA2, SYNE1, CCNA2, DBF4, RAB44, DYNLL1, PTAFR, IPCEF1, TRA2A, ACRBP, TSC22D4, RNASE4, RCN3, ARMH2,
PKHD1L1, SMC4, FLNA, PAMR1, ISCA2, IDUA, SKA3, PLXNC1, LOXL3, FECH, SFI1, ATP8B4, RGS3, BCL6, KNTC1, TMPO, VANGL1, ASB1, PLK4, FN1, DMTF1, GFI1B, FIBIN, TMEM71, RFC5,
USP46, FAM111A, LPCAT2, KIF14, PTPN6, CCNF, MYH9, NEURL3, FBXO10, APEH, NCOA7, SPOCK2, KLHL31, YPEL4, FAM220A, NCF2, CLN3, ITM2A, SOST, CDC20, ARPC5, ABI3BP, TRPM2, RNF5, MAP4K2,
PTDSS2, PTPA, CD33, FMNL1, PRAM1, FRMD4A, DNAI4, TOP3B, CTHRC1, ADD3, SERPINB10, GCH1, ANP32A, MPP1, ABTB1, ANKRD44, NCAPD2, MYO1G, ADAM8, ANKRD12, POLA1, PMM2, GTPBP2, ZC2HC1A, COTL1,
BUB1, RAB11FIP4, DEPDC1, ACTG1, BRPF3, GPSM3, ZBTB7B, VAMP2, ATF7IP, PITHD1, ACHE, DPT, GRM8, IBSP, TBC1D10C, ARRB2, PPIH, TCTN1, CTSF, COL3A1, PI16, CENPF, TVP23B, CAPNS2, RAD51,
IL18RAP, ZFAND6, TBCD, TREM1, CENPK, FCN1, GOLPH3L, CDKN1B, PCOLCE, ANKFY1, TSPOAP1, EPX, SESN2, BARD1, SRPX2, FANCD2, MRC2, MED12, UCP2, CRLF3, ALDH3B1, CARD10, ARF5, EPS15, FOXA2,
SPAG5, TBC1D31, INPP4A, TMED8, ITGBL1, C1QTNF3, IGFBP6, UBP1, C16orf54, CCDC88B, SH3TC2, PLEKHG3, NEIL3, RRM1, SGO1, ALG14, PCYT1B, ACP1, CC2D2A, LIPA, GRAP2, CDKN2C, HJURP, TSPYL5, OMD,
KLF1, SMPD3, NXPE4, BIRC5, SP7, RFC3, MYADM, TRIM56, TMSB4X, WDR90, TFRC, SLC29A1, TNFAIP8, WRN, HAT1, AGPAT4, CARD9, SMIM5, PPM1E, SLC48A1, MGAM, NXPE2, EGFL7, ITGAL, AGRN,
RPE, OGN, MMP25, CR1L, SFT2D1, CASP9, TMEM9, CYBA, UBE2O, ERLN, CBFA2T3, EPB42, DENND2B, UNC119, CNN2, SMTNL2, S1PR4, CLIC1, CXCR2, ADD2, NCAPG2, CD300LG, RNF123, FNTB, CMTM7,
AGFG2, ATP11B, MAGEH1, PRTN3, XPO1, CMPK2, PTPRE, RPS27L, MBOAT2, MCEMP1, FBLN7, ST6GALNAC3, ARRDC2, GDI1, HTRA1, RAP1GAP2, GPR162, SCLY, FIGNL1, JPT1, LRRC30, DOCK8, TTC21A, ARRB1, PPP2R1B,
AMIGO3, PANX2, TRIM46, ARHGAP23, SCML2, E2F4, RGL2, SLC43A1, STK26, RNF141, UBE2T, PIGQ, ZSCAN20, SLC25A21, LAMTOR4, ZNF704, TALDO1, ST3GAL5, PLK1, DIXDC1, GBA2, TAL1, STRBP, ARL6IP1, TXNRD2,
MYH11, MKRN1, KLHL38, CEP135, MINPP1, NADK, TACSTD2, CSF3R, PYGL, PPP1R15A, COL2A1, MOB3A, CNTLN, HP1BP3, EFNB3, NDUFAF3, GALNT3, PHYHIP, ACTR3, ABCC5, JOSD2, KCNJ10, GDF10, BCORL1, CD24,
KIF2A, PTS, PER3, KCNN4, TMCC2, GOT1L1, FCER1A, FAP, USP32, DCAF12, TMEM267, SEPTIN5, MCM6, HNRNPUL2, PRSS35, EZR, CRLF1, PRR33, TANGO2, RGS14, SLC71A2, RAB32, PADI4, CDON, TFR2,
TMEM181, VCL, CCNE1, CCNL2, STX2, SPIRE1, MCM10, DUSP19, CRIP1, NDUFAF7, KNSTRN, PATZ1, OLR1, TLN1, APOBR, EID1, ZNF436, TP53BP1, ADAMTS16, HPGD, RDM1, HAGH, EPS8L1, ACOT11, S100A6,
FBLN2, UNC5CL, BLM, MYH10, NRIP3, PRKCD, GPX1, TAB3, CHMP3, NCOA4, PRKAB1, EPHX1, PHETA2, LIFR, STEAP2, KCTD12, THBS3, PFN1, NCF4, SLC6A2, GMFG, TBCEL, EIF2AK1, NSL1, TMEM154,
EZH2, ULBP1, CEP76, PGGHG, PPP1R9A, CEBPE, PPOX, H2AZ2, IQGAP3, CAPN6, CIMAP1D, PPM1M, SAP25, PSME3, BTRC, DEK, S100B, OGT, CREB5, LTBP3, EPB41L2, L1CAM, CKAP2L, CCDC88C, SNCA,
CMAS, RPL39, MORC3, GSTT1, LHFPL2, MMP16, CD34, EFNA3, RALGPS2, ASB7, PRKD2, SPC24, PRELP, UBE2S, DEDD2, ZNF2, COL22A1, WDR81, AHNAK2, KANK2, LRRC14B, NUSAP1, ZW10, MLST8, BST1,
STK4, BAZ1B, SIRT7, SP3, MYO1F, PRC1, GLB1L, KIF11, TUBB4B, AP3M2

Decreased expression (644):
TMEM38A CD14 ATP5F1A ITGA3 NUS1 RHOU NID1 TMEM100 DYSF POR EEF2 EHD4 PTP4A2 URGCP CXCL9 WNT4 C1QA UCK2 CRY2 RPS13 ARFGEF2 ZNF697 PLIN4 VLDLR IMPACT
RBM3 PDZRN3 SQSTM1 PNRC1 SLC2A1 DRAM2 SPAG9 AFF4 IGF1 ANKRD1 BNIP3 APP LGMN IGFBP7 FLCN SPP1 SHISA2 BRIP1 TRIM63 ACTA1 BRWD1 NR4A1 LDHA KIF1C ATP2A2
RNF217 PPIP5K1 TOMM20 ACTR1B ABCC9 ADAMTS5 CRIM1 KHSRP SOX4 XDH IL33 MAP4K4 SLC41A3 RPS6KA3 SPTLC3 PSME4 MYC SETD7 SPSB1 IFI30 IDH2 MAPKAPK2 EGLN3 TOB1 PFKFB4
HSPA4 ATP5F1B NUCLEOLIN IL4R KLHL41 GALNT15 AGFG1 SYNJ2 THBD RNF125 GCNT2 KLHL21 CEBPB TEAD1 RELB BIRC6 ADCY9 DDIT4 LDLR RORA TMEM245 DECR1 BCL2L11 ATF3 RASD2
SMAD5 ITGB8 IGFN1 VEGFA SKIL LIPE VDAC1 DES USP28 TRDN KREMEN1 CSRP3 TRH ALDOA PALS1 RAPGEF1 PTPN1 TIPARP IRS2 PCNX1 EIF3B PHB1 GLIPR1L2 RGS2 LGALS3BP
EGLN1 HADHB SELENOP MAFB PI15 EIF5A SPRED1 MKNK2 MAST2 BMP5 ATP1A1 ZBTB16 TNIP2 SOD2 USP13 AKR1A1 EDNRB HECTD1 CNBP SYNM BTG2 EMP1 NUP210 SMIM3 DYRK1A
SH3PXD2A SRXN1 KLF9 ACKR4 NDRG2 ZMIZ1 UBXN4 TET2 DAB2 PNPLA2 UGDH TUBB6 BTBD3 RRAD POU6F1 BAG3 TGFBI FCGR1A TCEA3 ANK3 CLTC STAT3 BCLAF1 SH3BP2 ACSL4
HSPA9 CDV3 MUL1 B4GALT1 NEK9 CNKSR1 MMP14 OBSCN VCAM1 LPGAT1 SIK1 NAA15 STEAP4 MYOZ1 RPLP0 USP2 GPRC5B NDUFV1 FGL2 LARP1 GOLGA4 MAPK6 MTNR1B MBNL2 PLXNA2
EIF4G1 VGLL2 CD38 TPM1 NEK7 CEP85 STYXL2 LDHB PINK1 RCAN1 AKAP1 SOCS3 GNS HSP90AB1 NSD1 SGK1 TCF7L2 SIK3 HDLBP ETF1 MAN2A1 PRRC1 TSC22D3 UBXN2A LRP1
RPL4 SLC49A4 ANGPT2 HR ME1 ASPH BMPR1B NUDT18 VCP BEX2 TRMT1 LIF ACTN3 SBNO2 KIF21A RABGEF1 PPARGC1A VAPA TMEM59L MLIP XBP1 RACK1 CREM RASSF1 AEBP2
BZW1 PAPPA LAMP1 PALM2AKAP2 EPRS1 H3-3B ECI2 GRAMD4 TTN SORBS1 MSTN NAPA PDLIM1 BTBD1 ACOX1 CYP1B1 GADD45G SF1 HSPB7 ADAMTS4 PDHA1 UAP1 DEXI FABP3 LRIG1
ACO2 NET1 RETREG1 OPTN RNF149 LMCD1 CD74 TMCC3 DUSP13A ASB5 ERRFI1 ALPK2 FNDC3B FSTL1 ANKRD23 SIGLEC1 HK2 C1QB NFIL3 FTH1 TRIM16 COL4A2 CSRNP1 SRL NUPR1
TRIO SCN4A CEBPD ANKRD33B UBR5 SLC39A14 UGP2 ACER2 PSMD2 NT5DC3 GNG12 GPT2 KLHL30 ZNF106 ACTN2 SLC25A25 TOB2 MAF PSAP SEC24A EIF4G2 KANSL3 TACC2 ZFAND5 CTSL
ADAMTS14 IGFBP5 GHRL EIF3F GNL3 MYBPC1 FZD1 SEMA6D IFNGR1 IDH3A GNL2 ANGPTL4 YBX3 NOL6 MYH7 SLC38A2 TXNRD1 C11orf96 MRC1 C4orf54 MRAP MARK1 BIRC2 HJV GAPDH
CTSK FGF1 PPP3CB CALM1 BICC1 CDKN1A GHITM STAB1 CHCHD3 ART3 ARIH1 FABP4 PSMA3 ACACB ADIPOQ NMRK2 PDE4B ZFP36L1 RAD23B VAPB ADAMTS9 SLC6A8 SLC25A5 IGFBP4 SERPINE1
GOT1 PDE4D MLXIP TMEM252 CKM SDC4 SEMA4C PDPR SCN5A CD93 CTPS1 AMPD3 CACNA1S TPD52 COQ8A CSNK1A1 HADHA IP6K3 MYOZ2 PER1 NFE2L1 NFKBIA GNAS LGR4 IL1R1
HDAC4 ECE1 SIPA1L2 KANK1 FBXO31 FAM53A MMP19 RUNX1 OSGIN1 CAPZA2 CTSS LPIN1 TNFRSF12A JCHAIN ADGRF5 APOE EIF4EBP1 SMG1 GNA13 FGFR2 TBC1D1 DUSP1 HSPA8 ADAMTS1 CA4
KIAA1671 THBS1 EPAS1 SSH2 WFS1 FTL PLEC TRPT1 NCOR2 CBLB MUSTN1 MIDN SDC1 HMOX1 PTTG1IP B2M PLA2G7 CYYR1 TWF2 H6PD ABLIM2 UBL3 OGDH KIAA0930 PFKFB3
CSDE1 EIF5 TAB2 MYBPC2 VDR CTTNBP2NL PPP2CA TEX2 BCL3 PRKAR1A IGFBP3 GALNT2 SLIT2 TPM3 BHLHE40 MMP13 YBX1 GPR146 TAF4B TRAK1 FOXN3 SCN1B OSMR APBB3 CRYAB
IFIT2 PDE7B TOLLIP ST3GAL3 S1PR3 LIPG SLC25A3 PTCRA RGCC PLIN1 ELL2 GYG1 HHATL MAP3K14 JUNB FKBP5 FOSL2 DST THAP12 USP53 LAMA5 ZBTB47 PTPN3 SPRY4 RGS1
ANKRD2 WSB2 BMAL1 FLT1 CLIC4 GREM1 WBP1L SERPINE2 GPR157 NOS1 UBE2D3 DDX3X KLHL6 RAI14 MYO18B PPARD RYR1 S1PR1 ADSS1 ACADL TEAD4 SELENOW STING1 NF2 TXLNB
SMCR8 CXCL14 SLC9A6 HSPB8 SIDT2 ANKRD11 SGMS1 CHD7 MAFF KLHL40 GRAMD1B ADAM9 ATP6V1B2 TFPI TNS1 DEPP1 MARCHF1 ADARB1 MAFK PLPBP SDHB DAB2IP SPHK1 SOCS2 TRAFD1
NEK6 ACADVL UBR2 HAVCR2 TSC22D1 TPM2 TRIB1 QKI ZFAND3 TMEM87B YAP1 TIMP3 GLUL CCDC50 DNAJB5 NDRG1 SMAD3 TDRP LEPR AHNAK IFRD1 CAB39 DAG1 SDHA EEF1G
AGT RORC LPL MAP3K6 ATF4 TNFSF11 HLA-DQA1 MYL1 SCARA5 MDN1 ADPRHL1 EYA4 PLK2 CTSD BMF RPS27A PPP3CA IL15RA MYLK2 TMEM64 SLC41A1 BIN1 GAA SYNPO2 JMJD1C
RPS2 DNAJA2 SEMA3F RTN2 EIF5B CCDC6 TMBIM1 NIBAN2 CMYA5 HP ETS2 NINJ1 ARHGAP26 CTSB TGM2 TLDC2 NR4A3 SLC8A3 TMED5 SFRP4 TTC39B CD53 MSS51 XIRP1 NDUFS2
CAPN2 CACNG1 ESD LRRC58 GABARAPL1 HSPB1 SLC6A17 PPP1R2 KPNA1 COL4A1 MYH4 IL1RN CSNK1D SLC5A3 UACA SEMA3A VPS18 PDLIM3 FRY

Gene list: GSE110268_2_v_3_foxd1_mouse
ntc msc /variation non targeting control human mscs vs foxd1 msc /variation knockdown human mscs (RummaGEO, )
Study: GSE110268
Link: https://rummageo.com/term-search?q=GSE110268
